BRD-K13566078_BMS-345541_LNCAP_3_h_1.11_um
Homo sapiens, Harmonizome dataset LINCS L1000 CMAP Signatures of Differentially Expressed Genes for Small Molecules

Set type: small molecule perturbation
Association: gene-small molecule associations by differential expression of gene following small molecule perturbation
Measurement: gene expression by L1000 assay

Increased expression (35):
- RHOH (ras homolog family member H)
- SST (somatostatin)
- IGFBP7 (insulin like growth factor binding protein 7)
- MT2A (metallothionein 2A)
- ACP3 (acid phosphatase 3)
- TOB1 (transducer of ERBB2, 1)
- MT1G (metallothionein 1G)
- MT1H (metallothionein 1H)
- MRPS30 (mitochondrial ribosomal protein S30)
- CTTN (cortactin)
- TAGLN2 (transgelin 2)
- LTF (lactotransferrin)
- ANXA1 (annexin A1)
- CCN3 (cellular communication network factor 3)
- RAB11FIP1 (RAB11 family interacting protein 1)
- MT1X (metallothionein 1X)
- DNM1L (dynamin 1L)
- 1060P11.3
- NIBAN1 (niban apoptosis regulator 1)
- ENPP2 (ectonucleotide pyrophosphatase/phosphodiesterase 2)
- MT1HL1 (metallothionein 1H like 1)
- SOX4 (SRY-box transcription factor 4)
- BIK (BCL2 interacting killer)
- P2RX5 (purinergic receptor P2X 5)
- IKZF1 (IKAROS family zinc finger 1)
- COCH (cochlin)
- SRPX (sushi repeat containing protein X-linked)
- CCL19 (C-C motif chemokine ligand 19)
- MT1E (metallothionein 1E)
- EAPP (E2F associated phosphoprotein)
- LAMP5 (lysosome associated membrane protein 5)
- SORL1 (sortilin related receptor 1)
- CSRP1 (cysteine and glycine rich protein 1)
- GATA6 (GATA binding protein 6)
- IRX5 (iroquois homeobox 5)

Decreased expression (27):
PLAT, PUDP, UTP14A, ARID5B, FBXW2, SLC1A1, TANK, OSBPL3, SULF1, CEACAM6, EMX2, S100P, TBC1D31, AZGP1, RBBP8, NT5E, IGHM, HBB, ABAT, ABCC5, SPINK1, TOX3, MTSS1, SMC1A, CEMIP2,
GSAP, CCL4
